Gene set: Tenidap-75 mg/kg in Corn Oil-Rat-Kidney-0.25d
Species: Rattus norvegicus
Database: Enrichr library DrugMatrix
Set type: genes differentially expressed in rat or human cells and tissues after a compound
Resource: https://ntp.niehs.nih.gov/drugmatrix/

Up-regulated or higher (337):
Sdc2 Rab5a Ppfia4 Tmem150a Nptn Fahd2a S100a9 Mob4 Rheb Hddc2 LOC103690178 Prss8 Dab2ip Capn15 Sptbn1 Cryz Eif4a1 Eln Atp5mc1 Cdc50a Slc44a4 Cnppd1 Klc4 Gnpnat1 Rps5
Zfp638 Med1 Tbca Cops4 Ywhah Mlycd Atp5mf Hspe1 Fam20c Lmbrd1 Dpm2 Tmem256 Zfp36l2 Slc3a2 Comt Khk Rbm10 Egf Rpl21 Flna Emc2 Rpl39 Rida Nme1 Tyro3
Dennd6a Babam2 Acsl4 Glrx3 Bach1 Trpm7 Psmb3 Chchd4 Ivns1abp Fhl1 Rps15 Gc Psme2 Ywhag Gnmt Inmt Paxx Hmgn3 Tacr1 Irak1 Tspyl4 Ran Stt3b Rbis Bbs2
Rps19 Lsm14a Rps6 Cp Slco1a8 Rnf128 Rpl23 Sypl1 Uqcrc2 Ostf1 Spns1 Mmp2 Tmed9 Rab11a Slco1a1 Rack1 Eif3h Dnajc15 Nupr1 Mrps7 Foxa3 Nfe2l2 Rpl12 Gclm Rps20
Mrpl27 Rpl32 Pfdn5 Pecr Kdelr2 Hif1a Wfdc2 Anxa1 Tgoln2 Gclc Nlgn2 Mrps35 Mrpl28 Sub1 Dcn Ndfip1 Acta2 Atp6v1h Hmgb1 Rnaset2 Prodh1 Abcb10 Rbm8a Tbce Luc7l2
Nudt4 Coq3 Dusp11 Lamp1 Eif5b-ps1 Akr1b1 Hsd17b10 Acadm Bpnt1 Hnmt Rpl35a Prkci Bex3 Brox Immt Itpa Mesd Pbld1 Snrnp25 Psma2 Coprs Agrn Rps17 Txndc12 Col4a5
Snrpel1 Dpp4 Mcm3ap Hypk Hdip1 Txnip Cdh1 Chmp5 Rpl13a Gstt3 Ppp1cc Sod1 Tars1 Fbl Uqcc2 Aldh6a1 Chchd3 Mtarc2 Prkar1a Lactb2 Acadl Defb1 Use1 Vps13b Rps7-ps20
Unc50 Dynlt3 Pacsin2 Paf1 Rhcg Jade1 Mgp Slc25a4 Kcna2 Cnn3 Sec23b Chd1l Zfp469 Cr1l Resf1 Setd3 Cmbl Ndufv2 Nqo1 Mgst1 Spp1 Ppp1cb Commd5 UGT1A6 Amfr
Gpm6a Retsat Fgf9 Gsr Tollip Fth1 Scn4a Kat2b Psma5 Cdo1 Cox7b Fahd1 Rpl29 Sult1c2a Gstm1 Gsta3 Rpl6 Hmga2 Washc3 Rsl1d1 Upb1 Eif2s1 Ggh Ppp1r1a Rab17 Me1
Slc22a12 Tm9sf2 Rpl10a Actl6a Ddit4l Pnpt1 Itprid2 Atg12 Cox19 Gpc1 Bola1 Ldha Spcs3 Sult1a1 Tnip1 Mepce Umod Psma4 Osgin1 C13h1orf116 Itm2c Rpsa Slc25a33 Psmc2 Snx2
C1h11orf58 Ezr Nedd8 Hadhb Timm8a1 Echdc1 G0s2 Ndufb5 Nek7 Tmed7 Slc22a2 Id2 Urod Son Mmp14 Popdc2 Psmb4 Inhbe Rps8 Baz1b Gstp1 Xpo1 Serping1 Tmlhe Numa1
Hmgn1 Samm50 Tfrc Psmd12 B3galnt1 Fmc1 Arl6ip5 Cdc50b Ncbp1 Odc1 Calm2 Rps3a Ssna1 Ciao2a Wls Adora3 Cyp2e1 Jmjd1c Ugdh Abcb6 Ephx2 Ctsh Etnk1 Prdx1 Tpt1
Cx3cl1 Ybx1 Gss Ldhal1 Ankrd13c Haao Ndufs2 Uqcrh Aspg C5h1orf210 Tns1 Bckdhb Clk4 Rtl8a Enpep Glod5 Usp3 Taf13 Ndufa10l1 Fbxw5 Rnf139 Pdcd6ip Gbe1 Med21 Rbm39
Sccpdh Wapl Vim Lypla1 Pts Macroh2a1 Calb1 Dek Mgat4b Tff3 Nat8f3

Down-regulated or lower (263):
Rnps1, Apoe, Calm3, Ethe1, Spp2, Rhot1, Pxmp4, Rab29, Suclg1, Slc37a4, Atrnl1, Sostdc1, Tubb4b, Taldo1, Atp5mc2, Slc27a2, Nnt, Higd2a, Egln1, Axin1, Krt7, Gdi2, G6pc1, Tmbim6, Acyp1,
Dnpep, Atp2b1, Klf9, Eif3g, Mrps12, Cops9, Msrb1, Med25, Arl15, Mpc1, Snw1, Macrod1, Lamp2, Cd63, Pgk1, Hspa8, Ddx6, Grhpr, Adi1, Clpx, Cycs, Atp5f1d, Tln1, Mat2b, Rrp7a,
Crtap, Nrep, Scnm1, Cth, LOC690109, Atp1b3, Atp6v1a, Cotl1, Pcbp1, Tpcn1, Inpp5f, Arl8b, Abcf2, Shmt2, Tprg1l, Pah, Rnf5, Lrp2, Rbp1, Uap1l1, Tsc22d1, Hadh, Slc7a12, Btf3, Oxa1l,
Ibsp, Dync1i2, Atp1b1, Dpp7, Pccb, Sumo3, Wdr83os, Glul, Dusp7, Plbd2, Rnasek, Acy1, Dcxr, Bckdk, Slc4a4, Bri3, Plekhb2, Pklr, Fbp1, Wbp2, Serp1, Hao2, P4hb, Akr1a1, Esd,
Rnf10, Podxl, Anapc5, Btbd2, Cbs, Rere, Ltbp4, Cfl1, Agxt2, Aspa, Rap1gap, Sdcbp, Psph, Pck1, Septin4, Pacc1, Srrm2, Mpp1, Lhpp, C1qbp, Mrfap1, Cnpy3, Lyplal1, Cd74, Ptcd3,
Nap1l4, Snrpb, Mbd3, Trappc1, Rps11, Atp5mc3, Cox5a, Plpbp, Ctdsp1, Plac8, Dusp3, Micos10, Ca2, Mrpl15, Atp6v0b, Xylb, Bcap31, Manba, Lage3, Cisd1, Hrg, Ndrg1, Perp, Folr1, Ctbp1,
Selenof, Cxcl16, Kiaa1191, Lgals3bp, Dgkg, Atp5f1c, Ppp2r5e, Guk1, Glb1, Agtrap, Ccng1, Coa5, Slc6a8, Tmem176a, Glmp, Abi1, Mpst, Echs1, Nisch, Acp5, Marchf6, Ak3, Sdhb, Glyatl2, Vps29,
Dus1l, Bsg, Nme2, Dpys, Psat1, Emc3, Ankrd46, Slc25a10, H1f0, Trim28, Epcam, Rab11b, Maf, Ldhb, Thada, Asic3, Furin, Camk2n1, Cuta, Uhrf2, Nr1h4, Wdfy1, Gsta2, Selenop, Ppp2r1b,
Abhd14b, Calml4, Tgm2, LOC100910973, Tmem50a, RT1-Da, Fads1, Lrpap1, Ssr2, Fbxw11, Ndufa5, Igsf11, Cdc42, Anpep, C18h18orf32, Prph, Psma1, Sf3b2, Maf1, Rin2, Lamtor2, Hibadh, Lias, Rhoc, Ndufs7,
Ptpa, Txn1, Tpm4, Ddc, Atp6v1c1, Pabir1, Gabarap, Psmd4, Eef2, Ndufb8, Myh9, Ndufb10, Slc22a1, Snx3, Hcfc1r1, Palm2akap2, Rab5if, Ndufb11, Copz1, Mrps5, Nedd4, Dram2, Apcs, Mrpl53, Tagln2,
Mrps16, Cxxc5, Serf2, Igfbp5, Acaa2, Ninj1, Sert1, Gpx3, Cib1, Gatm, Cstb, Slc22a18, Tpst2
